# CRCGN012_HEPG2_24H:H10

Organism: Homo sapiens
Source: Harmonizome dataset Carcinogenome Chemical Perturbation Carcinogenicity Signatures
Set type: small molecule perturbation
Association: gene-small molecule perturbation associations by differential expression of gene following small molecule perturbation
Measurement: gene expression by L1000 assay

BRD-K88965984 5.0 um perturbation at 24 h in HEPG2 (Carcinogenome)

Increased expression (37):
INPP4B, RPP38, STIMATE, AMDHD2, CCL2, ADGRE5, EGF, ADRB2, ATP11B, MAMLD1, ABHD4, DYNLT3, IKBKE, STK10, E2F2, TIAM1, EVL, GATA3, MYLK, C2CD2, CHN1, MLLT11, TNP1, P4HTM, LCN2,
LOC122526780, ANO10, GPER1, CLPB, MAP7, DIPK1A, CCNO, SORBS1, PRM2, CBARP, CGRRF1, CCDC70

Decreased expression (27):
- LDHD (lactate dehydrogenase D)
- PCNA (proliferating cell nuclear antigen)
- CD320 (CD320 molecule)
- CNDP2 (carnosine dipeptidase 2)
- MRPS2 (mitochondrial ribosomal protein S2)
- TRIB3 (tribbles pseudokinase 3)
- ANKRD10 (ankyrin repeat domain 10)
- PPP2R3C (protein phosphatase 2 regulatory subunit B''gamma)
- CASP7 (caspase 7)
- MAPK13 (mitogen-activated protein kinase 13)
- NGRN (neugrin, neurite outgrowth associated)
- IARS2 (isoleucyl-tRNA synthetase 2, mitochondrial)
- GNAS (GNAS complex locus)
- PKIG (cAMP-dependent protein kinase inhibitor gamma)
- SLC7A5 (solute carrier family 7 member 5)
- SNX11 (sorting nexin 11)
- TLE1 (TLE family member 1, transcriptional corepressor)
- CCNB2 (cyclin B2)
- TARBP1 (tRNA guanosine 2 -O-methyltransferase TARBP1)
- CHMP4B (charged multivesicular body protein 4B)
- EIF5 (eukaryotic translation initiation factor 5)
- ZMIZ1 (zinc finger MIZ-type containing 1)
- PHLDA3 (pleckstrin homology like domain family A member 3)
- ATP6V1D (ATPase H+ transporting V1 subunit D)
- RGS2 (regulator of G protein signaling 2)
- ZFHX4 (zinc finger homeobox 4)
- PECR (peroxisomal trans-2-enoyl-CoA reductase)
